Gene set: CLDN1
Species: Homo sapiens
Database: Harmonizome dataset LINCS L1000 CMAP CRISPR Knockout Consensus Signatures
Description: claudin 1. Tight junctions represent one mode of cell-to-cell adhesion in epithelial or endothelial cell sheets, forming continuous seals around cells and serving as a physical barrier to prevent solutes and water from passing freely through the paracellular space. These junctions are comprised of sets of continuous networking strands in the outwardly facing cytoplasmic leaflet, with complementary grooves in the inwardly facing extracytoplasmic leaflet. The protein encoded by this gene, a member of the claudin family, is an integral membrane protein and a component of tight junction strands. Loss of function mutations result in neonatal ichthyosis-sclerosing cholangitis syndrome. [provided by RefSeq, Jul 2008] (NCBI Entrez Gene Database, 9076)
Link: https://ncbi.nlm.nih.gov/gene/9076
Set type: gene perturbation
Association: gene-gene associations by differential expression of gene A following perturbation of gene B
Measurement: gene expression by L1000 assay

Increased expression (250):
DNAJA3, CA2, TNFSF10, KLK10, HSPA1A, CFB, RGCC, HSPB1, FIS1, PPP1R15A, PTGS2, ASS1, ADAMTS1, DEFB1, CD9, TSC22D1, GALNT14, ZBED2, COPS7A, XIC, TFPI2, CXCL10, S100A8, ARPP19, ARHGAP29,
SLPI, SOD2, PPL, L1CAM, LAMP3, CHAC1, HMOX1, IPO13, MSLN, ZNF395, H1-0, CD55, MMP10, CA12, TNFRSF12A, FN1, ADM, KLK6, H2BC12, ATF3, BMP4, IGFBP2, ENPP2, CITED2, UBE2L6,
CHST15, H1-2, PSMB8, TNIP1, MECOM, RAD23B, SSBP2, NVL, EIF5A, KLK11, KLK5, HOXD1, NMU, LYPD1, PEA15, KRT17, PLK2, S100A2, SCNN1A, ITGB3, KLK7, CDH6, MVP, SST, MCL1,
TFAP2C, H2AC6, BIK, PMM2, IFITM3, MID1IP1, CYB5A, MYO1D, TNFAIP3, EMX2, HLA-B, HLA-C, KLK8, TMBIM1, PDGFC, ACAT2, PDZK1IP1, NXN, BEX3, SCEL, SLC38A2, ETHE1, IFI16, NKX3-1, NIBAN1,
TAGLN2, ARF3, IRF1, STAT1, PTHLH, CNOT4, SLC31A2, TIPARP, GPRC5A, CD34, CXCL8, BMAL2, YBX3, FCER1A, FOXD1, DRAM1, TRIM16, ELL2, MYRF, H2BC5, TBC1D8, WDR7, PLEKHA5, MLF2, ENO2,
TRAM1, IL6, GUCY1A1, FKBP1A, WASF1, CXCL1, GNAI1, ADRB2, TAP1, SOCS1, DEPP1, TFRC, MUC16, TGFA, GADD45A, HLA-F, CD40, LRRC23, IFIT3, AKAP12, HACD1, RRAD, EFNA1, BHLHE41, SHB,
PDZD2, GAS6, SOX11, PMEPA1, ITGA3, MALL, SNX13, MTUS1, CDR2L, PHB2, RSL1D1, RAB7A, EPHA2, AUTS2, RHOD, KRT6A, MAP3K7CL, TMEM140, LARP6, NPR1, POLDIP2, RHCG, CLCA2, TWF2, AUH,
RIPK4, BEX4, ACP3, CLEC2B, BAX, MTX2, RNPS1, LAMB3, KRT23, C1RL, NDFIP1, WFDC2, RFTN1, SPRR3, ADGRE5, WDR26, MAGEA4, RNF130, TWIST1, RAB13, GAB2, TBCC, PTPN3, NPAS2, SHROOM2,
NCDN, MRPL18, CLGN, ATP9A, MALT1, IGLL1, MSMO1, H1-10, GPR88, CTTN, FOLR1, PIEZO2, NCOA3, SEMA3A, GRB7, ALDH8A1, LOX, ATP6V0C, IL15, MAP4K4, LDLR, GAL, AK1, YPEL5, TAPBPL,
LTBR, CYREN, ACP2, DPYS, DHCR24, NPC1, CCNA1, CAPNS1, SERPINB2, MLF1, CRP, CEBPB, ST18, WARS1, CXCL9, IER3, PLAAT3, SCGB1A1, TBC1D2, PPP2R3A, MET, WWC1, MYO5A, PPBP, MCM2

Decreased expression (250):
POSTN, NFATC3, HEPH, HS2ST1, CD320, S100P, TFF3, PDGFRA, ADO, GPM6B, RPS4Y1, PTPRN2, GAS1, LGR4, HNMT, HOPX, FABP7, COL5A2, COL11A1, ID4, ATP8A1, HMGB3, ACTA2, PEG3, PID1,
ANK2, LPCAT1, NR2F1, CCL5, DMD, AKAP7, CXCL14, MARCKS, TAGLN, MARCKSL1, CCL4, ACSL5, SRPX, SFRP1, LAMP5, CEBPA, SORBS1, ACTG2, AOC1, FRZB, TOX3, CNN1, AGT, BEX1, OLFM4,
NEBL, PTTG1, IRS1, APOD, ANXA5, ABCD3, CCL21, COL14A1, SFRP4, PCP4, SPRED2, GPX2, WASHC4, ENC1, CEACAM6, MYH11, PLN, AGR2, LTBP1, PCYOX1L, AGPAT5, PDZRN3, EIF1AY, CDC42EP3, GPM6A,
COL4A3, MGP, COL21A1, SERPINF1, PTCH1, FXYD6, IL17RB, DDX3Y, XYLT1, PER2, ASPN, KDM5D, RTN3, GOLGA8A, SPARC, FCGBP, PAQR3, PURA, ST3GAL5, DEFA5, PDLIM5, FGFR3, KCNE4, ANP32E, NOVA1,
CXCL12, ZBTB20, FBLN1, SEMA6A, CLIC3, DACT1, DDR2, KBTBD11, DES, KRT20, EGR2, TENT5A, MXRA7, TIMP3, CLCA1, AKR7A2, ABHD2, GSTA4, LGALS3, DPY19L1, GLDC, SERPINA1, TBX3, OLFML3, SIDT2,
OLFM1, SCGB2A2, PLAT, PCDH9, KRT81, SORD, CEP15, DPYSL2, VIL1, DCN, CYP1B1, HPGD, TNC, PDLIM3, LGALS1, ID1, DACH1, S100B, CAPN6, MAD2L1, PARM1, WWTR1, MAF, NRCAM, DLK1,
CD302, DLG5, IGF1, LRP4, SRSF6, COQ8A, TFF1, TRPS1, KCND3, SYNM, VCAN, NTS, LRRN3, ACAA2, NUTF2, DPP6, DNASE1L3, MOXD1, PIK3R1, SCRG1, NPY1R, FABP1, ZNF124, SLC39A6, GINS2,
CTSK, EDNRA, NR2F2, NUSAP1, STK26, STON1, PFKL, ENPP1, ISLR, DKFZP586I1420, CRIM1, CRISPLD2, RCBTB2, RBL2, COLGALT2, TIMM17B, MSANTD2, GOLGA8H, DYNC1LI2, TGFBR3, NSMF, NDRG2, LMOD1, EDNRB, TARDBP,
CES1, HNRNPA3, NFASC, PLEKHB1, ASCL1, CNR1, GALC, SUCLG2, TTC13, GGT1, SUB1, SERPINA3, MXRA8, CDC42EP4, HMGB2, ATP1A2, ARHGEF9, NAMPT, MTA1, ABHD6, DSP, TMEM255A, PGAM1, GOLIM4, MFAP5,
ALDH1A2, ZWINT, OGN, PDGFD, STT3A, LY86, SLC46A3, NAP1L3, TYMS, ISYNA1, ABCC3, CDH2, FGF13, CDH1, FH, CCN2, KCNJ16, SGCG, HOMER1, EFHD1, SATB2, SPINK1, RLIG1, RPA3, SCAF4
